Gene list: CPC008 HEPG2 6H-vu0415113-1-10.0
Species: Homo sapiens
Database: Enrichr library LINCS L1000 Chem Pert
Set type: genes differentially expressed after treatment with a drug or compound
Resource: https://clue.io/

Up-regulated or higher (60):
ABCA1 ACSBG1 AKIRIN2-AS1 AKR1B1 ALDH3A1 ALX3 APEH APOE ARHGAP25 ASAP2 ASIC2 ATP11A ATXN1 ATXN10 ATXN2L BNC2 CA14 CA4 CACNG4 CACNG5 CAPN10 CARMIL1 CCL17 CDC40 CDH3
CEP72 CHD8 CLCA2 CLDN7 CLN8 COQ8A CST8 DHX38 DKK3 DPM2 ELK4 ERBIN FAM149B1 FDFT1 FGF5 FUT9 GAS2 HDAC6 HNRNPH2 HOXA1 JPT2 KIF5C KIRREL1 LAP3 MYO1F
NIPSNAP1 NUSAP1 PRL RAC2 REX1BD SH3BP5 SLC5A6 SMNDC1 UTP14A ZNF512B

Down-regulated or lower (32):
CCND3, DBI, AP3S2, CCHCR1, ACKR2, ENOPH1, EML3, NRTN, TRAPPC13, CPM, DYNLT3, PPP1R14B, KCNK5, BRD3OS, KPLCE, AGGF1, TBXA2R, CNOT8, HFE, OXCT1, PRB1, HROB, NR2E3, IFNA2, MTCL1,
NRSN2, TIMM17B, HAUS7, UBE2A, G6PC2, GNPDA1, KAT8
